# Pu Target Developing Pro-B GSE87315 1

Organism: Mus musculus
Source: Enrichr library RNAseq Automatic GEO Signatures Mouse
Set type: genes differentially expressed between conditions of a GEO RNA-seq study

Up-regulated or higher (250):
4930438A08Rik, Abcb4, Acap2, Acsl4, Acy1, Adam19, Adgrg1, Adss1, Akap12, Akna, Aldh1a7, Aldh1b1, Ap1s2, Arhgap17, Arhgap18, Arhgap25, Arhgap42, Arhgap9, Arhgef39, Arrb2, Asah1, Atp6v0b, Rad54l, Bach2, Bcl2l1,
Bcl7a, Bcr, Birc3, Bmal1, Bst1, Cacna1b, Camk1d, Capn13, Ccnd3, Cd14, Cd33, Cd68, Cdkn1b, Cecr2, Cenpt, Cep83, Cerk, Ces3a, Cfap77, Cfp, Cnpy1, Csf2rb2, Cst3, Cxcr4, Cyb561a3,
Cybb, Cyp27a1, Cyp3a16, Cyth4, Dclre1c, Dennd5a, Dgcr6, Dnase1l3, Dnase2a, Dntt, Dock10, Dock9, Dyrk4, E2f1, E2f2, Eef2k, Eml1, Entpd5, Epb41l2, Eps8, Erg, Erlin1, Evi2a, Fcgr2b, Ferry3,
Fgd2, Foxo1, Fth1, Galnt10, Gas2l3, Gas7, Gbp2, Gbp3, Gbp7, Gfod1, Glcci1, GM28048, Gm45062, Gmpr2, Gna15, Gpat3, Gpd1l, Grb2, Gsn, Hes6, Hivep1, Icam1, Ifi208, Ifi209, Igll1,
Iigp1, Il10ra, Il12a, Il16, Il7r, Inpp5d, Iqgap3, Itga4, Itgb4, Itm2b, Kdm3b, Kif23, L3mbtl3, Lgr5, Lipa, Lipe, Lmod3, Lpcat2, Lyn, Lyz2, Map3k19, Mapkapk2, Mast2, Mbd4, Med13l,
Mical3, Milr1, Ms4a6c, Mtmr14, Mtor, Mtss1, Myadm, Myb, Myo1f, N4bp2, Nedd4l, Neil3, Nell1, Niban3, Nlrp3, Cnp, Nr3c1, Nrxn1, Oas2, Oser1, Pask, Pde4b, Pecam1, Pgls, Pgm2l1,
Pik3ap1, Pik3r5, Pip4p1, Pkig, Pkmyt1, Plcb2, Plcg1, Pld4, Plekha2, Pnpla7, Pou6f1, Ppm1e, Ppp1r16b, Prex1, Prkcd, Prkcg, Prodh, Tep1, Pgf, Ptgr1, Ptpro, Rab5b, Rabgap1l, Rac2, Rapgefl1,
Rasa4, Rassf3, Rb1, Rbms1, Rdh12, Rel, Rgl2, Ripor1, Rnf13, Rnf157, Rtl5, Rubcnl, Samhd1, Selenop, Sell, Sla, Serinc3, Serinc5, Serpinc1, Spp1, Sh2b3, Sh3rf1, Sh3tc1, Siglecg, Siglech,
Skap2, Slc12a6, Slc14a1, Slc28a2, Slc37a2, Slc46a3, Slc8b1, Slco4a1, Sned1, Spag9, Spats2l, Spi1, Spn, Srgn, Stambpl1, Rp2, Stk3, Stk4, Stmn1, Susd1, Syk, Synj1, Tarbp1, Tbc1d31, Tbl1xr1,
Tcf19, Tifa, Tifab, Tmem255a, Tmem86a, Tmprss3, Tnfaip8, Tor1aip1, Tubb2a, Tubb2b, Txnip, Uhrf1, Umod, Umodl1, Unc93b1, Vav2, Vopp1, Vpreb3, Vps13b, Vps18, Wasf2, Wdfy2, Wdfy4, Zc3h12a, Zeb2

Down-regulated or lower (250):
Abca2 Abcb1b Abcg1 Acap1 Actr3b Adap1 Adgra3 AI661453 Akap17b Akr7a5 Amotl1 Anxa1 Apeh Aplp2 Arap1 Arhgap23 Arhgef33 Arl4a Armcx1 Asl Asph Atad3a Atp1b1 Atp2a3 B4galt4
Batf Bcl2 Bcl9l Ca12 Camk4 Capn5 Ccdc88b Ccnd2 Cd22 Cd248 Cd28 Cd99l2 Cep250 Cercam Chpf Chpt1 Cisd3 Cish Cited2 Cmah Cndp2 Cnpy2 Cpt2 Crip1 Crlf1
Csrnp1 Csrp3 Cst7 Cxcr5 Cyb5a Ddc Ddit4 Dennd11 Dennd2d Dennd3 Dennd5b Dhcr24 Dhcr7 Dhx33 Dock5 Dok7 Dtx2 Dusp3 Egr1 Ell2 Emid1 Endou Eno1 Enpep Enpp6
Ets1 Eya2 Fam185a Fam78b Fcer1g Fdps Fgl2 Fos Fpgs Fxyd5 Fzd9 Gdf11 Gemin5 Gfi1 Ggta1 Gja1 Gldc Glp1r Gnas Gnptab Grap2 Gspt1 Gstp1 Gyg1 H2-DMb2
H2-Eb2 Hacd3 Hes1 Hvcn1 Id1 Id2 Ier2 Igkv14-111 Il2rg Il4ra Ipo4 Iqsec1 Irag1 Irf4 Isyna1 Itga6 Itgb1 Itih5 Jak3 Kbtbd11 Kdsr Kif21b Klhdc2 Klhl25 Lax1
Lck Lcp2 Ldhb Ldlrap1 Lonp1 Lpar1 Lpar2 Lrrc8c Lss Lta Lzts2 Mab21l2 Magi1 Mapkapk3 Lpcat4 Mccc2 Megf10 Mettl26 Mex3a Mgll Mgst2 Mpzl2 Mrgpre Mri1 Mxd4
Mycn Napsa Nat10 Ncdn Ncf4 Nckap5l Ncor2 Ndrg1 Ndufv3 Nedd4 Nedd9 Nfe2l2 Nln Nme1 Myc Nol6 Nt5dc2 Osbpl5 Papolg Pdcd4 Per1 Pfkl Pglyrp2 Phykpl Pim2
Plod2 Pop5 Prdx6 Prelid2 Prkcq Pter Ptk2b Pygm Rab37 Rapgef3 Rhof Rnf150 RP23-281F13.1 Sanbr Scd1 Scd2 Scly Sema4d Sema7a Serpinb1a Sh2d2a Sh3bp5 Slc15a3 Slc17a8 Slc19a1
Slc25a1 Slc30a4 Slc39a10 Slco1a5 Socs2 Sptbn1 Ssbp3 St6galnac6 Stk39 Sytl1 Sytl2 Tbc1d10a Tbc1d16 Tcp11l2 Tenm4 Tgfb3 Thrb Tirap Tmem59l Tnf Tnfrsf13b Tpi1 Traf4 Trgc1 Trgc2
Trgc3 Trgj2 Trib1 Trpc6 Trpm1 Tspan2 Tspan4 Tubb3 Twsg1 Txnrd3 Ubqln4 Ugt1a6a Vangl1 Vwa8 Wdfy1 Wdr6 Wrnip1 Xbp1 Xrcc5 Zap70 Zc3h7b Zfp521 Zfp568 Zfp704 Zfp831

Study: GSE87315
